Organism: Homo sapiens
Source: Enrichr library LINCS L1000 Chem Pert
Set type: genes differentially expressed after treatment with a drug or compound
Resource: https://clue.io/

Up-regulated or higher (140):
AASS, ABCA4, ACP1, ADAM10, ADCY2, ADCYAP1, ADH5, AHR, AKR1B1, ALDH3A2, ALG8, AMZ2, ANK1, AP2S1, APAF1, APOE, ARG2, ARID4B, ARL4C, ASIC2, ASMTL, ASRGL1, ATG9A, ATP11A, ATP11B,
BAP1, BIRC2, C11ORF48, C2CD5, C5, CACNA1G, CACNG4, CACNG5, CAPG, CARMIL1, CASC3, CASP6, CAT, CBLL1, CCDC106, CCL25, CCR9, CD40, CDC42EP1, CDHR1, CENPS, CEP76, CEP83, CFH, CHD1L,
CHIT1, CHMP1B, CLCNKB, CLDN7, CNPY2, CNTN1, COL19A1, CPD, CRELD2, CRTAP, CUL9, CYP2J2, CYP2W1, DAPK1, DHRS7, DHX9, DICER1, DNAJC6, ECD, ELAVL1, ENDOU, ERAL1, ERG, ERLIN1, EZH2,
FAIM, FBXL12, FERRY3, FOXRED2, FSCN1, GADD45B, GAPDH, GATA1, GPAA1, GPR22, GRN, HDGFL3, HNF4G, HNRNPAB, HRC, HSD17B11, HSP90B1, HSPH1, HTR3A, HTRA1, IGFBP1, IGHM, INO80B, ITGB3BP, JPT2,
KIF2C, MBNL2, MELK, MNAT1, MTHFD2, NR4A2, OR2B2, OSBPL7, PAX4, PCLAF, PHGDH, PKLR, PKP3, PLCE1, PPCDC, PTGDR, PTMA, RAP1GAP, RFX1, RHOV, RPL18, RTCB, SH3BP5, SIRT3, SLC25A13,
SMNDC1, SOX11, SPACA9, STIMATE, SYK, TLCD3A, TRIM13, UBE2C, UBQLN2, UTP25, WASHC3, WASHC4, ZC3H7B, ZNF586, ZNF839

Down-regulated or lower (88):
- ABCC6 (ATP binding cassette subfamily C member 6)
- ACOX1 (acyl-CoA oxidase 1)
- ALDH9A1 (aldehyde dehydrogenase 9 family member A1)
- ALDOA (aldolase, fructose-bisphosphate A)
- ANKRD36BP2 (ankyrin repeat domain 36B pseudogene 2)
- APMAP (adipocyte plasma membrane associated protein)
- APOE (apolipoprotein E)
- ARHGAP25 (Rho GTPase activating protein 25)
- ASB1 (ankyrin repeat and SOCS box containing 1)
- ASGR1 (asialoglycoprotein receptor 1)
- ATG3 (autophagy related 3)
- ATN1 (atrophin 1)
- ATP5MJ (ATP synthase membrane subunit j)
- ATP6V1D (ATPase H+ transporting V1 subunit D)
- AUP1 (AUP1 lipid droplet regulating VLDL assembly factor)
- BCL6 (BCL6 transcription repressor)
- C1orf116 (chromosome 1 open reading frame 116)
- CACNA1I (calcium voltage-gated channel subunit alpha1 I)
- CALM1 (calmodulin 1)
- CASP1 (caspase 1)
- CCNC (cyclin C)
- CD24 (CD24 molecule)
- CD86 (CD86 molecule)
- CD8B (CD8 subunit beta)
- CDC14B (cell division cycle 14B)
- CDC16 (cell division cycle 16)
- CDK10 (cyclin dependent kinase 10)
- CES3 (carboxylesterase 3)
- CHIC2 (cysteine rich hydrophobic domain 2)
- CLEC1B (C-type lectin domain family 1 member B)
- CMA1 (chymase 1)
- CNOT4 (CCR4-NOT transcription complex subunit 4)
- CRYBB1 (crystallin beta B1)
- CTNNA1 (catenin alpha 1)
- CYFIP2 (cytoplasmic FMR1 interacting protein 2)
- DAXX (death domain associated protein)
- DNAJC9 (DnaJ heat shock protein family (Hsp40) member C9)
- DNPH1 (2'-deoxynucleoside 5'-phosphate N-hydrolase 1)
- DOCK6 (dedicator of cytokinesis 6)
- DPY19L2P2 (DPY19L2 pseudogene 2)
- DUSP3 (dual specificity phosphatase 3)
- EGFR (epidermal growth factor receptor)
- EHBP1 (EH domain binding protein 1)
- ELSPBP1 (epididymal sperm binding protein 1)
- ENPP1 (ectonucleotide pyrophosphatase/phosphodiesterase 1)
- FAM234B (family with sequence similarity 234 member B)
- FBXO11 (F-box protein 11)
- FCGBP (Fc gamma binding protein)
- FXYD5 (FXYD domain containing ion transport regulator 5)
- GM2A (ganglioside GM2 activator)
- GPLD1 (glycosylphosphatidylinositol specific phospholipase D1)
- GPRASP3 (G protein-coupled receptor associated sorting protein family member 3)
- GTF2E2 (general transcription factor IIE subunit 2)
- H2BC4 (H2B clustered histone 4)
- HLA-DRA (major histocompatibility complex, class II, DR alpha)
- HROB (homologous recombination factor with OB-fold)
- IL16 (interleukin 16)
- IVD (isovaleryl-CoA dehydrogenase)
- KDM3A (lysine demethylase 3A)
- KNOP1 (lysine rich nucleolar protein 1)
- KRTAP9-9 (keratin associated protein 9-9)
- LPGAT1 (lysophosphatidylglycerol acyltransferase 1)
- LSR (lipolysis stimulated lipoprotein receptor)
- MAPKAPK2 (MAPK activated protein kinase 2)
- MPP3 (MAGUK p55 scaffold protein 3)
- MYL9 (myosin light chain 9)
- NOLC1 (nucleolar and coiled-body phosphoprotein 1)
- NPR2 (natriuretic peptide receptor 2)
- NRCAM (neuronal cell adhesion molecule)
- ODR4 (odr-4 GPCR localization factor homolog)
- P4HA2 (prolyl 4-hydroxylase subunit alpha 2)
- PRUNE1 (prune exopolyphosphatase 1)
- PTPN21 (protein tyrosine phosphatase non-receptor type 21)
- RECK (reversion inducing cysteine rich protein with kazal motifs)
- RETREG2 (reticulophagy regulator family member 2)
- RPN1 (ribophorin I)
- STAT5B (signal transducer and activator of transcription 5B)
- TMEM230 (transmembrane protein 230)
- TMEM97 (transmembrane protein 97)
- TP53BP1 (tumor protein p53 binding protein 1)
- TUBB6 (tubulin beta 6 class V)
- VPS26C (VPS26 endosomal protein sorting factor C)
- ZNF783 (zinc finger protein 783)
- ZNF79 (zinc finger protein 79)
- ZNHIT2 (zinc finger HIT-type containing 2)
- ZNHIT3 (zinc finger HIT-type containing 3)
- ZNHIT6 (zinc finger HIT-type containing 6)
- ZSCAN12 (zinc finger and SCAN domain containing 12)

Set: CPC002 HA1E 6H-palda-10.0
